# LJP006 HCC515 24H-AZD-5438-3.33

Organism: Homo sapiens
Source: Enrichr library LINCS L1000 Chem Pert
Set type: genes differentially expressed after treatment with a drug or compound
Resource: https://clue.io/

Up-regulated or higher (74):
S100P SH3YL1 DHRS2 SDC4 LPIN1 TRIM16 LAMC2 AK4 TRMT1 MECOM TMEM158 SERPINB2 LDLR ICAM1 SOX9 ARL4C HMGCS1 SCG5 SRPX SRSF6 TRIB3 JUN IGFBP3 RRAD GNPDA1
RPL36 TKT TLR4 RSL1D1 EFNB2 PRR7 NTRK2 F12 RPIA STC2 HLA-DMA CCND1 GASK1B PPP1R15A KCTD12 TAF1D SFN ASNS RARRES1 CLU FOLR1 CIAO3 MUC16 RIPK2 PPIF
VEGFA UTP14A LAMB3 HNRNPD IL6 GREM1 TPP1 MRPS30 PTX3 MUC4 MMP7 DDX41 TLCD3A PLK2 CD44 PLOD2 FOSL1 HK1 CFB CXCL8 TNFRSF10B G0S2 S100A2 PI3

Down-regulated or lower (171):
PTN, H2AZ2, CIT, MKI67, CCND3, DEPDC1, HOXC6, CDKN2C, ID3, CSGALNACT1, RDX, ARG2, ZBTB16, KIF18A, ANP32E, NEK2, PLPP3, PIMREG, TOP2A, CCN2, PDGFRA, ETV1, HSPA2, CDK1, NPTX2,
CD24, FOCAD, CXCL12, C2CD5, CKS1B, BUB1, LGR4, NR2F1, NUCKS1, PBK, TIAM1, ZWINT, HDAC6, TFPI, CCNA2, EIF5A, TSPAN12, HERC6, PTGDS, ESPL1, CDK19, ATP1B3, ISG15, TSPAN13, IGL,
CXCL9, PLK1, ADRB2, DLGAP5, NDC80, PSRC1, TTK, RAD51AP1, DCN, SELENOP, CDCA3, CENPE, PDCD4, ITGBL1, CDKN1B, CX3CR1, CENPF, XCL1, CCNG2, TRMT5, H2AX, CCNF, FGFR3, LUM, SRSF3,
GPX3, KLHDC2, KIF4A, BIRC5, CENPA, AKAP7, CEP55, ASPM, PAPSS2, PHACTR2, TMPO, SLC38A2, FBXO21, NR4A2, FXYD2, ADI1, NUSAP1, MSRB1, SMC2, HMGN3, TARP, CADM1, OAS1, HPGD, MX1,
ANPEP, CPE, CARHSP1, KIF11, NCAPD2, AQP3, ADAM10, JCHAIN, NCAPG, KIF14, TMSB15A, PBX1, TIMP3, CDKN3, IGLL3P, CEP70, IGHM, GULP1, PRC1, SPTSSA, RACGAP1, TMEM50A, DENND1B, ENPP2, JADE2,
CENPU, TPX2, BUB1B, SLC26A2, TGFBR3, LBH, HMGB2, SCGB1D2, IFIT1, TESC, CA2, SPAG5, CDC20, TROAP, AURKA, FST, HMGB3, STMN1, AUTS2, SEPHS1, SCGB2A2, FOXM1, H4C3, KIF15, YKT6,
IGFBP5, IGLV2-23, HMMR, SPC25, PRSS23, CCNB2, ID2, AURKB, PON3, GTSE1, CDCA8, FSTL1, TMT1A, KIF23, ACAT2, SMC4, FOLR1, EPS8, OIP5, PTTG1, KIF20A
